Organism: Homo sapiens
Source: Harmonizome dataset Tahoe Therapeutics Tahoe 100M Perturbation Atlas
Set type: drug perturbation
Association: gene-drug perturbation associations by differential expression of gene following drug perturbation
Measurement: gene expression by RNA-seq

Increased expression (100):
- PARD3 (par-3 family cell polarity regulator)
- MYO5B (myosin VB)
- SMURF1 (SMAD specific E3 ubiquitin protein ligase 1)
- BAIAP2L1 (BAR/IMD domain containing adaptor protein 2 like 1)
- CHRM3 (cholinergic receptor muscarinic 3)
- SLC5A3 (solute carrier family 5 member 3)
- ENAH (ENAH actin regulator)
- ACTN4 (actinin alpha 4)
- TSC22D2 (TSC22 domain family member 2)
- PAFAH1B1 (platelet activating factor acetylhydrolase 1b regulatory subunit 1)
- CCNL1 (cyclin L1)
- STRN3 (striatin 3)
- MRPS6 (mitochondrial ribosomal protein S6)
- MED13 (mediator complex subunit 13)
- OSBPL8 (oxysterol binding protein like 8)
- ZNF638 (zinc finger protein 638)
- MKLN1 (muskelin 1)
- HSPH1 (heat shock protein family H (Hsp110) member 1)
- TAF1D (TATA-box binding protein associated factor, RNA polymerase I subunit D)
- NAP1L1 (nucleosome assembly protein 1 like 1)
- ZFAND3 (zinc finger AN1-type containing 3)
- ATP1B1 (ATPase Na+/K+ transporting subunit beta 1)
- SEMA3C (semaphorin 3C)
- ROBO2 (roundabout guidance receptor 2)
- VEZT (vezatin, adherens junctions transmembrane protein)
- VOPP1 (VOPP1 WW domain binding protein)
- CTNNA1 (catenin alpha 1)
- STAU1 (staufen double-stranded RNA binding protein 1)
- MDM2 (MDM2 proto-oncogene)
- INTS6 (integrator complex subunit 6)
- YWHAZ (tyrosine 3-monooxygenase/tryptophan 5-monooxygenase activation protein zeta)
- CTNNB1 (catenin beta 1)
- HSPA8 (heat shock protein family A (Hsp70) member 8)
- ITGB1 (integrin subunit beta 1)
- SMAD3 (SMAD family member 3)
- CTNND1 (catenin delta 1)
- ARHGAP5 (Rho GTPase activating protein 5)
- NFAT5 (nuclear factor of activated T cells 5)
- SPTBN1 (spectrin beta, non-erythrocytic 1)
- PPP2R2A (protein phosphatase 2 regulatory subunit Balpha)
- JMJD1C (jumonji domain containing 1C)
- PIK3C2A (phosphatidylinositol-4-phosphate 3-kinase catalytic subunit type 2 alpha)
- ANKRD11 (ankyrin repeat domain 11)
- SYT1 (synaptotagmin 1)
- HDLBP (high density lipoprotein binding protein)
- HNRNPH1 (heterogeneous nuclear ribonucleoprotein H1)
- BIRC6 (baculoviral IAP repeat containing 6)
- ZSWIM6 (zinc finger SWIM-type containing 6)
- IGF2 (insulin like growth factor 2)
- HNRNPU (heterogeneous nuclear ribonucleoprotein U)
- TBC1D22A (TBC1 domain family member 22A)
- MYCBP2 (MYC binding protein 2)
- TXNRD1 (thioredoxin reductase 1)
- IRS2 (insulin receptor substrate 2)
- PTPRM (protein tyrosine phosphatase receptor type M)
- TENM3 (teneurin transmembrane protein 3)
- NAMPT (nicotinamide phosphoribosyltransferase)
- ZNF292 (zinc finger protein 292)
- DNAJC5 (DnaJ heat shock protein family (Hsp40) member C5)
- TPD52 (tumor protein D52)
- GSK3B (glycogen synthase kinase 3 beta)
- EZR (ezrin)
- HSP90AB1 (heat shock protein 90 alpha family class B member 1)
- PNN (pinin, desmosome associated protein)
- ARF1 (ARF GTPase 1)
- RERE (arginine-glutamic acid dipeptide repeats)
- FTL (ferritin light chain)
- CDC42BPA (CDC42 binding protein kinase alpha)
- PKM (pyruvate kinase M1/2)
- LMO7 (LIM domain 7)
- RABGAP1L (RAB GTPase activating protein 1 like)
- MAML2 (mastermind like transcriptional coactivator 2)
- BAZ1A (bromodomain adjacent to zinc finger domain 1A)
- DDX56 (DEAD-box helicase 56)
- EIF4A2 (eukaryotic translation initiation factor 4A2)
- EPS8 (EGFR pathway substrate 8, signaling adaptor)
- MAP4K4 (mitogen-activated protein kinase kinase kinase kinase 4)
- DLG1 (discs large MAGUK scaffold protein 1)
- PDIA3 (protein disulfide isomerase family A member 3)
- RAD51B (RAD51 paralog B)
- RBM39 (RNA binding motif protein 39)
- NCOR1 (nuclear receptor corepressor 1)
- P4HA1 (prolyl 4-hydroxylase subunit alpha 1)
- TTC3 (tetratricopeptide repeat domain 3)
- DST (dystonin)
- SND1 (staphylococcal nuclease and tudor domain containing 1)
- EIF5B (eukaryotic translation initiation factor 5B)
- SLC38A2 (solute carrier family 38 member 2)
- RPL11 (ribosomal protein L11)
- MACF1 (microtubule actin crosslinking factor 1)
- LUC7L3 (LUC7 like 3 pre-mRNA splicing factor)
- NAV2 (neuron navigator 2)
- ERO1A (endoplasmic reticulum oxidoreductase 1 alpha)
- WDR43 (WD repeat domain 43)
- RPLP2 (ribosomal protein lateral stalk subunit P2)
- ARIH1 (ariadne RBR E3 ubiquitin protein ligase 1)
- RPL23 (ribosomal protein L23)
- SQSTM1 (sequestosome 1)
- HUWE1 (HECT, UBA and WWE domain containing E3 ubiquitin protein ligase 1)
- ALCAM (activated leukocyte cell adhesion molecule)

Decreased expression (100):
GAPDH VIM FN1 PTMA FLNB GPRC5A ACTG1 CD55 PLCB1 TPT1 RPS8 TMSB10 ASPH ZBTB20 PRKCA TRIO PABPC1 RPS6 IGFBP3 IMMP2L HSPA5 CANX HSP90B1 ERC2 PDE10A
ENO1 VMP1 RPL32 PRRC2C RPL37 NDRG1 RPS12 FTH1 MYOF NPAS2 RPS19 KMT2C FNDC3B HSP90AA1 EGFR EEF2 SERPINE1 MMAB RPL37A RACK1 RPLP1 AGAP1 RPL34 RPL13A HMGA2
RPL31 FHIT RPS13 EGR1 ANKHD1 GOLGA4 H3-3B KRT18 RPLP0 MYO1E RPL15 EIF1 LRRFIP1 RPL28 ANXA2 RPL35A HSPA9 LOC112694756 CBX3 RPS17 HELZ PRELID2 LAMA4 LRBA CARD16
RPL7A YAP1 RPL27 LDHA CALM2 FEZ2 SEMA3A GNAS RPS3 GBE1 GOLGB1 RPL26 SH3KBP1 SRRM2 EFNA5 RPS11 RPS27A TAF15 RPS16 DCBLD2 RPS20 TM9SF3 NKD1 HNRNPC GNB1

Gene list: c-Kit-IN-1_NCI-H596
c-Kit-IN-1 perturbation in NCI-H596 cell line (Tahoe Therapeutics)
